GSE243491 1 V 2 OXALIPLATIN MOUSE
Mus musculus, Enrichr library RummaGEO DrugPerturbations 2025

Study: GSE243491
Set type: genes differentially expressed after treatment with a drug or compound
Resource: https://rummageo.com/

Up-regulated or higher (731):
2510039O18Rik, Aamp, Aar2, Aars1, Aarsd1, Aass, Abcf1, Abcf2, Abcf3, Abhd16a, Abhd17c, Abtb2, Acaa2, Acacb, Acad8, Aco2, Actn4, Actr1a, Actr8, Adgrb2, Adgrd1, Adm, Adnp2, Ado, Adprh,
Adprs, Adrb2, Afg1l, Agxt, Ahcy, Ahsg, Aifm1, Ajuba, Akr1b1, Akt2, Alb, Aldh1b1, Alg1, Alk, Als2, Ambra1, Amfr, Anapc2, Anapc7, Ankrd13a, Ankrd50, Anp32e, Anxa6, Ap1b1, Ap1s1,
Ap2a1, Ap2a2, Ap2b1, Ap2m1, Ap3b1, Aph1a, Apmap, Apoa5, Apoe, Apom, App, Aqr, Arf1, Arhgdia, Arhgef16, Armc5, Ash2l, Asph, Atf6, Atf6b, Atg101, Atg13, Atg4b, Atic, Atp5f1a,
Atp5f1b, Aurkaip1, Avpr1a, B4galnt1, Bag6, Bahd1, Bcam, Bckdha, Bcl2l1, Blnk, Bmpr1b, Bok, Bop1, Brca1, Brf2, Btbd6, Btbd9, Btk, C2cd3, Cacfd1, Cadm1, Caln1, Calu, Cand1, Cant1,
Cavin1, Ccdc12, Ccdc51, Ccdc71, Ccdc85b, Cct7, Cd109, Cd164, Cd2bp2, Cd82, Cdk5rap3, Cfb, Cfi, Champ1, Chmp4b, Chmp6, Chst14, Chst4, Cldn1, Cldn11, Cldn3, Clip2, Clpb, Clptm1, Cluh,
Cmtm6, Cndp2, Cnnm2, Cnpy3, Coasy, Col16a1, Col4a5, Cope, Copg1, Cops7a, Coq5, Coq8b, Coro1b, Creb3l1, Creb3l2, Creld2, Crip2, Cs, Ctbp1, Ctdnep1, Ctdsp1, Cthrc1, Ctnna1, Ctnnb1, Ctnnbl1,
Ctsd, Ctsf, Ctsl, Cul1, Cul7, Cwc25, Cx3cl1, Cyb561d2, Cyfip2, Cyp17a1, Cyp39a1, Dag1, Dapk3, Dbn1, Dbnl, Dcaf5, Dcakd, Dcps, Dctn1, Dctn2, Ddb1, Ddc, Ddost, Ddr1, Ddx1,
Ddx23, Ddx3x, Ddx54, Def8, Dhdds, Dhx38, Dmap1, Dnajb11, Dnm2, Dolk, Gpt, Dpagt1, Dpp3, Dpp9, Drg2, Drosha, Dtx4, Ecd, Eef1g, Eef2, Eefsec, Efemp2, Efl1, Efnb1, Eftud2, Egln1,
Egln2, Ehd1, Eif2ak1, Eif2b2, Eif2b5, Eif3b, Eif3l, Eif4g1, Eif4h, Eipr1, Elovl1, Elp4, Emc10, En2, Ercc3, Ergic3, Esr1, Etfb, Etv5, Exoc3, Exoc7, Exoc8, Exosc10, Exosc4, Ext2,
Extl3, Ezr, F10, F12, Faap20, Fam20a, Fam20b, Fbxw4, Fbxw8, Fcgrt, Fem1a, Ficd, Fkbp5, Fkbp8, Fkrp, Flot1, Flywch1, Frat1, Frmd8, Fst, Fto, Furin, Fzr1, Gaa, Galk1,
Gart, Gata6, Gba1, Gbf1, Gcat, Gcn1, Get4, Gfm1, Gfm2, Gfod2, Gfra1, Gfus, Gga1, Gga2, Gimd1, Gmppb, Gna11, Gnai2, Gnb1, Gnb2, Gng12, Gnl1, Got2, Gpaa1, Gpc4,
Gpld1, Gpn2, Gprc5a, Gprc5c, Grb2, Greb1l, Gtf2h3, Gtpbp1, Gusb, GZMH, Habp4, Hacl2, Hars1, Hdlbp, Hexa, Hexb, Hgsnat, Hnrnpa0, Hnrnpf, Hnrnpm, Hnrnpul2, Cpd, Hpn, Hpx, Hs6st1,
Hsp90b1, Hspa5, Hspa9, Hspbp1, Hspd1, Hyou1, Iars2, Idh2, Idh3g, Ier2, Ifrd2, Igf2r, Igfbp2, Igfbp6, Il17ra, Impdh2, Inhbc, Ints11, Ints3, Ipo5, Ipp, Iqsec1, Irf2bp1, Isy1, Itgb5,
Itih2, Itih5, Itm2c, Ivd, Kars1, Kctd11, Kctd17, Keap1, Kifap3, Klhdc4, Klhdc8a, Kpnb1, Krt19, Larp1, Las1l, Lasp1, Lcmt2, Ldhb, Leo1, Leprot, Lepr, Lgalsl, Lipa, Lman1, Lmna,
Lnx1, Lonp1, Lrba, Lrrn4, Lrp10, Lrpprc, Lrrc14, Lrrc59, Lsm4, Lsr, Ltbr, Ltf, Mad2l2, Maea, Maged2, Man2b2, Map2k1, Map2k2, Map2k3, Map3k11, Map3k4, Map7d1, Mapkap1, Mark4, Mat1a,
Mboat7, Mcfd2, Mdh2, Med9, Meox1, Mesd, Mex3d, Mfge8, Mgrn1, Mical2, Mlf2, Mlycd, Mmp14, Mocs3, Mgat1, Mogs, Mon1b, Mrps26, Msh6, Msln, Mtmr11, Mttp, Muc4, Mydgf, Myh9,
Myo18a, Myo1c, Naglu, Nagpa, Nags, Nap1l4, Napa, Natd1, Nckap1, Ncln, Ncstn, Ndufa2, Ndufaf3, Ndufaf8, Ndufs1, Ndufv1, Nedd4, Nek6, Neo1, Neu3, Nfic, Nif3l1, Nlrx1, Nr1h2, Nr2f6,
Nrbp1, Nrde2, Nup214, Nup62, Ogdh, Os9, Osbpl2, P3h1, P3h4, P4hb, Pacsin3, Pard6b, Parp1, Pcbp1, Pcdh1, Pcdhgb1, Pcsk5, Pdia6, Pdzk1, Pfkl, Pgam1, Pgk1, Pglyrp2, Pgm1, Pgrmc2,
Phf1, Pi4k2a, Pi4ka, Pigt, Pik3ap1, Pik3r2, Pink1, Pja1, Pja2, Pkdcc, Pak1, Pla1a, Plbd2, Plcxd1, Pld3, Plekhg6, Plg, Plrg1, Pmpca, Pnkp, Pofut1, Polh, Rpa2, Pomgnt2, Ppm1b,
Ppme1, Ppp1r21, Ppp2cb, Ppp2r1a, Ppp6r1, Ppp6r3, Prep, Prkar1a, Prkcsh, Pros1, Prpf31, Prpf6, Prss12, Cap1, Prxl2a, Psen1, Psmb3, Psmb5, Psmd2, Psmd4, Psmd9, Ptbp1, Pter, Ptges2, Ptgs2,
Ptk7, Ptpn1, Ptprk, Puf60, Pxdc1, Pycr2, Qars1, Qng1, Qpctl, Qprt, Qsox1, Rab10, Rab11b, Rab1b, Rab21, Rab7, Rad23a, Rasl10b, Rbm19, Rbm42, Rcc1l, Rcn2, Riox1, Ripk4, Rnf10,
RNF113A, Rnf121, Rnf185, Rnf216, Rnf26, Rorc, Rpl3, Rplp2, Rpn1, Rpn2, Rpusd4, Rrp1, Rspo1, Rtcb, Rufy1, Ruvbl2, Sac3d1, Sae1, Sap30l, Scamp2, Scamp4, Scap, Scarb1, Sco2, Sdc1,
Sec31a, Sec61a1, Septin9, Serpinf2, Serpinh1, Sf3b2, Sfrp2, Sgta, Sh3bp5, Sh3bp5l, Shkbp1, Sigmar1, Sil1, Sipa1l1, Ska1, Ski, Slc12a4, Slc17a1, Slc17a4, Slc18a1, Slc25a12, Slc25a3, Slc25a39, Slc26a1, Slc2a8,
Slc30a1, Slc35b1, Slc37a3, Slc38a12, Slc39a4, Slc39a5, Slc39a7, Slc44a1, Slc5a6, Slc6a8, Smarca4, Smarcal1, Smco4, Smim10l2a, Smim12, Smim22, Smoc1, Smpdl3b, Snai1, Snd1, Snrnp200, Snrpb, Snrpf, Snw1, Snx1,
Snx12, Snx15, Socs5, Spock2, Spry1, Spryd3, Spsb3, Sptan1, Sptlc1, Sptlc2, Srpra, Srsf9, Ssr1, Ssrp1, St3gal1, St3gal2, Stoml2, Stt3a, Stt3b, Sult1a1, Sumf1, Sumf2, Surf4, Syce3, Sympk,
Sys1, Tab1, Tacr1, Tada2b, Taf6, Taf6l, Tango6, Tap2, Tbc1d22a, Tbcc, Tbcd, Tbl3, Tdrd7, Telo2, Tfip11, Tgfbrap1, Thap11, Them6, Thnsl2, Thop1, Thumpd1, Ticam1, Timp2, Tm4sf4, Tm6sf2,
Tm9sf1, Tm9sf4, Tmbim1, Tmbim6, Tmed10, Tmed3, Tmed9, Tmem102, Tmem109, Tmem115, Tmem119, Tmem129, Tmem161a, Tmem214, Tmem222, Tmem250, Tmem41a, Tmprss4, Tom1, Tor2a, Tor4a, Lcp1, Tpi1, Trabd, Trappc6a,
Trappc9, Trh, Trim32, Triobp, Trpc4ap, Tsfm, Tspan3, Tspan4, Tspan7, Tspan9, Tspyl1, Tssc4, Ttc39a, Ttll12, Ttyh2, Tubb4b, Tufm, Uba1, Ubac2, Ube2z, Ubox5, Ubqln1, Uggt1, Unc119b, Upf1,
Uqcrc1, Usp4, Usp5, Vars1, Vcp, Vegfc, Vldlr, Vpreb3, Vps18, Vps33a, Vps35l, Vps53, Vps8, Wars1, Wdr1, Wdr33, Wdr36, Wdr46, Wdr83, Wrap73, Wrnip1, Wwp2, Xkr8, Yipf3, Zbtb7b,
Zcchc17, Zfp553, Zfp622, Zmpste24, Zxdc

Down-regulated or lower (194):
Abhd18, Acer1, Acrbp, Acsl6, Adam28, Agbl4, Amer1, Amn1, Ankrd12, Ankrd40cl, Ap3b2, Ap3s1, Aspa, Bicd1, Bmi1, Boll, Brd3, Cabp7, Cadm4, Camta1, Carf, Ccdc152, Ccdc171, Ccdc39, Ccdc60,
Ccdc77, Cdc50a, Cdh15, Cdk6, Cenpc1, Cep20, Chic1, Chuk, Ckm, Clstn3, Cmc4, Cnot7, Cox16, Cox19, Cyp19a1, Ahrr, Cyp2r1, Cyp46a1, Cyp7b1, Dcun1d1, Dkk2, Dlg4, Dnajb7, Dnajc10, Drp2,
Dusp22, Eif4b, Enpp2, Ergic2, F2rl2, Fam227a, Fam229b, Fam25a, Fcho2, Fgd4, Fstl5, Garnl3, Ggps1, Grid2, Gtf2a2, Haus1, Hoxc8, Hoxd11, Hps3, Hycc2, Il11, Il21r, Insm2, Isca2, Izumo1r,
Kbtbd3, Kcnip4, Kcnk10, KIAA1143, Kit, Klhl15, Krit1, Lama3, LOC124904660, Lpar3, Lsm7, Lzts1, Map3k12, Mas1, Mbnl3, Mcm10, Mcts1, Med12l, Megf11, Mfap5, Mgst1, Mix23, Mplkip, Msantd2, Mterf3,
Mzt1, Nalf1, Ncapd3, Nfe2l2, Nfib, Nkapd1, Npas2, Nr2f2, Ntrk1, Nudt7, Or10g6, OR12D3, Or51f1, Orc4, Oscp1, Pax6, Pde6g, Pde7a, Pdilt, Phf20l1, Phf21b, Pif1, Pla2g12a, Pnn, Pou3f4,
Pou6f2, Prob1, Prokr2, Prpf39, Pts, Rbm26, Rexo5, Rfx7, Rmdn1, Rmdn2, Rnf138, Rnf149, Sag, Rpa3, Rpain, Rps27l, Rsbn1l, Rxfp1, Ryr3, Samtor, Scn2b, Serpina12, Setd4, Sfpq, Sla2,
Slc15a5, Slc22a4, Slc25a43, Slc4a10, SLCO6A1, Sostdc1, Spata1, Spata31f3, Spout1, Srek1, Ssbp1, Tasor, Tc2n, Tert, Tfap2a, Tial1, Tiam2, Tmem161b, Tmem59l, Tra2a, Tsacc, Tspo2, Ttc39b, Txlng, Ubn2,
Unc13b, Vamp2, Vcf2, Wnt16, Ypel5, Ythdc1, Zbtb20, Zbtb44, Zbtb6, Zc3h12b, Zc3h7a, Zcchc7, Zfand6, Zfp182, Zfp473, Zfp654, Zmym2, ZNF317, Znhit3
